BRD-A19500257_geldanamycin_HCC515_24.0_h_10.0_um
Homo sapiens, Harmonizome dataset LINCS L1000 CMAP Signatures of Differentially Expressed Genes for Small Molecules

Set type: small molecule perturbation
Association: gene-small molecule associations by differential expression of gene following small molecule perturbation
Measurement: gene expression by L1000 assay

Increased expression (249):
1060P11.3, ABAT, ACP3, ACSL3, ACSM3, ACTG2, ADGRG6, ADIRF, AFF1, AGR2, ALCAM, ALDH1A1, ANOS1, APOD, ARG2, ARMCX1, ASPN, ATP1B1, AZGP1, BAG3, BASP1, BEX1, BEX3, BEX4, C1QB,
CAMK2N1, CANX, CAP2, CCNB1IP1, CD14, CD163, CD24, CDH1, CDK19, CDK7, CES1, CETN2, CHORDC1, COBLL1, COG7, COL11A1, COL4A5, COL4A6, COL5A2, COLEC12, CRABP1, CRABP2, CREB3L2, CRELD2, CRYAB,
CX3CR1, CXCL9, CYP4B1, DDIT3, DDX17, DENND1B, DHCR24, DKK1, DNAJA1, DNAJB1, DNAJB9, EFNB2, EHF, EIF1, EIF4A2, EIF4B, ELF1, ELF5, EPCAM, ERBB4, ERMP1, EXT1, FAM117A, FASN, FBP1,
FDFT1, FGFR4, FGG, FHOD3, FN1, FOXA1, FRY, FTH1, FXR1, GABRP, GADD45B, GALNT7, GASK1B, GATA3, GCLC, GFPT1, GLUL, GOLGB1, GPC3, GPX3, GREB1, GTF2B, GUCY1A1, GULP1, H2AC6,
H2BC5, HBD, HEY1, HGD, HMGCR, HMOX1, HSP90AB1, HSP90B1, HSPA1A, HSPA5, HSPA6, HSPA8, HSPB8, HSPD1, HSPH1, HYOU1, ISG20, KLHL24, KLHL9, KRT13, KRT15, KRT19, KRT5, LAMP2, LDOC1,
LPAR6, LPIN1, MAGED2, MANF, MAOA, MBP, ME1, MERTK, MFAP5, MLLT11, MLPH, MME, MOSPD1, MPPED2, MSMB, MSMO1, MXI1, MYL9, NAMPT, NAV2, NAXD, NEAT1, NEBL, NEU1, NGRN,
NHERF1, NR1H2, NUDT9, NUPR1, OBSL1, ODC1, P4HA2, PBX3, PCYOX1, PDCD4, PDIA3, PDIA4, PEG10, PEG3, PGAP3, PIGB, PIK3R3, PIP, PLCB1, PPARD, PPBP, PPIB, PPL, PRKAR2B, PRSS8,
PSAP, PSCA, PSMF1, QPRT, RABGAP1, RABGAP1L, RBM47, RGCC, RGS2, RPL31, S100A8, SAT1, SC5D, SCD, SCGB1D2, SCGB2A2, SCPEP1, SCUBE2, SEC31A, SEL1L, SELENOP, SERINC5, SERPINA3, SERPINF1, SERPINH1,
SH3BGRL, SLC11A2, SLC1A1, SLC27A3, SLC2A3, SLC39A6, SLC6A14, SLC7A7, SLPI, SNCA, SNX3, SORBS2, SPINT2, SPON2, SPP1, SPR, SSBP2, STIP1, SULT1A1, SUSD4, SYT1, TARP, TFAP2A, TIMP3, TPD52,
TPP1, TRD, TRDV3, TRPS1, TSC22D1, TSPYL5, UBFD1, UFC1, UGDH, USP3, VAMP8, VAV3, VGLL1, VTCN1, VWA8, WFDC1, XBP1, XIST, YPEL5, ZC3H11A, ZMYND8, ZNF165, ZNF331, ZNF91

Decreased expression (389):
ABR, AHR, AKAP12, AKAP7, ALDH1A3, ANXA1, ANXA5, APOBEC3B, ARHGDIA, ARL4C, ASF1B, ASRGL1, ATAD2, ATP10B, AURKB, AXL, BAALC, BHLHE40, BLM, BRCA1, BZW2, C1R, C6orf62, CA9, CALM1,
CALML3, CALML5, CAPN2, CARD10, CARHSP1, CASP1, CASP7, CCDC85B, CCL2, CCL21, CCNA2, CCND2, CCNE1, CCNE2, CCNF, CD44, CD47, CD69, CD9, CDC20, CDC25A, CDC42EP3, CDC45, CDC6, CDC7,
CDCA4, CDH2, CDH3, CDK2, CDK4, CDKN1A, CDKN1B, CDT1, CEACAM5, CENPM, CENPU, CFI, CHAF1A, CHAF1B, CHL1, CKB, CKLF, CLCA1, COCH, COTL1, CPB1, CRIP1, CRLF1, CSPG5, CTNNAL1,
CTPS1, CXCL14, CYBA, CYBRD1, CYCS, DAPK1, DCK, DCTPP1, DDB2, DDX3Y, DHFR, DLC1, DLX2, DMBT1, DNAJC9, DNMT1, DONSON, DPY19L2P2, DPYD, DPYSL2, DSCC1, DTL, DUSP4, DUSP6, DUSP7,
E2F1, EBP, EDNRB, EFHD2, EGR3, EIF1AY, EIF5, EIF5A, ELK3, EMP1, ENO1, EPHA2, EPHB2, EPN2, EREG, ETV1, EXO1, EZH2, F2RL1, FABP5, FABP7, FAM162A, FANCG, FANCI, FAR2,
FBXL12, FEN1, FGFR3, FOSL1, FOXM1, FRZB, FSCN1, FXYD5, GABRE, GAS1, GATA2, GATA6, GATM, GGH, GINS1, GINS2, GINS3, GINS4, GNG11, GNG12, GPM6A, GPX1, GREM1, GRIA2, GSTA4,
H2AX, HAT1, HAUS4, HDHD5, HELLS, HES1, HGF, HJURP, HLTF, HMGA2, HNRNPAB, HNRNPL, HOPX, HP, ID1, ID2, ID4, IDH2, IER3, IER5, IFI16, IFITM1, IGF2BP3, IGFBP2, IGFBP3,
IGFBP7, IL17RB, IL1R1, IMPA2, INAVA, ITGA6, ITM2A, ITM2C, ITPR3, JAG1, JUN, KANK2, KBTBD11, KCND3, KCTD12, KDM5D, KIF15, KIF18B, KLF2, KLF4, KLF6, KNTC1, KRT1, KRT10, LACTB2,
LAMC2, LGALS1, LGALS3, LGALS4, LHFPL6, LIF, LIG1, LOC100505650, LSR, LYPD1, MACF1, MAMLD1, MAP1B, MARCKS, MARCKSL1, MATN2, MCM10, MCM2, MCM3, MCM4, MCM5, MCM6, MCM7, MCUB, MELK,
MFHAS1, MGLL, MLC1, MMD, MMP12, MSX1, MT1E, MTHFD1, MUC1, MUC2, MYBL1, MYBL2, MYC, NAV3, NCAM1, NCAPH, NELL2, NFIB, NR2F2, NTS, NXT1, OLFM4, OPHN1, PAQR4, PCLAF,
PCMTD2, PCNA, PDGFA, PDSS1, PDZK1IP1, PFKP, PHLDA1, PHLDA2, PHYH, PKMYT1, PLAGL1, PLAT, PLK1, PLPP3, PLSCR4, PMEPA1, PMP22, PNMA2, POLA2, POLD1, POLE, POLE2, POLR2I, PPIF, PRIM1,
PROM1, PRPS2, PRR7, PRSS2, PRSS21, PRSS3, PSIP1, PSMC3IP, PTGDS, PTGER2, PTPN12, PTPRD, PXMP2, QPCT, RAB31, RAD51, RAD51AP1, RANBP1, RAP1GAP, RARRES2, RBP1, RECQL, REG1A, REG3A, RFC2,
RFC4, RFC5, RMI1, RNASEH2A, RPA3, RPIA, RPP25, RPS11, RPS4Y1, RPS6KA1, RRM1, RRM2, RTN2, S100A11, S100A2, SATB2, SCD5, SDC4, SEPTIN10, SEPTIN8, SERPINB5, SERPINB6, SERPINE2, SFN, SFTPB,
SHCBP1, SIVA1, SLC20A1, SLC25A11, SLC37A4, SLC43A3, SLC4A4, SLCO4A1, SMAD7, SNAI2, SOX9, SPART, SPINK4, SPINK5, SPON1, SPRY2, SRI, SRSF6, SST, STC1, STEAP3, SUB1, SUV39H1, SYNJ2, TCFL5,
TCN1, TFDP1, TFF3, TGFBI, TIAM1, TIMP4, TIPARP, TIPIN, TK1, TKTL1, TLCD3A, TM4SF1, TMEM109, TMOD1, TMSB15A, TNC, TNFAIP2, TNFRSF10B, TRIM2, TRIM9, TRIP13, TRMT5, TUBA4A, TUBB2A, TUBB2B,
TYMS, TYRP1, UBE2E3, UBR7, UNG, UPP1, USP1, VDR, VRK1, WSB2, ZCCHC24, ZG16, ZW10, ZWINT
